Set: PTK2B CRCGN004 HA1E 24H:BRD-K43797669-001-17-1:19.7UM
Species: Homo sapiens
Database: KEA3, L1000FWD kinase drug targets library
Content: genes that change under drugs that target the kinase (L1000)

Genes (449):
A2M, ABAT, ADAMTS3, ADCY7, ADH1B, AGTR1, AHR, AK1, AK4, AKAP12, AKR7A2, ALB, ALCAM, ALDH3A1, ALDH6A1, AMFR, ANK2, ANKRD10, ANPEP, AOX1, APOC1, APOD, APOE, AQP1, AQP3,
ARHGDIB, ARHGEF2, ARL3, ARL6IP1, ASAH1, ASCL1, ASNS, ASRGL1, ATF4, ATP5MG, AVPI1, AZGP1, BATF3, BCAT1, BIK, BIRC2, BIRC3, BRD8, BSG, C1S, CA2, CALML5, CAMLG, CAPN2, CAV2,
CAVIN1, CBR3, CBX1, CCDC85B, CCL13, CCL17, CCL2, CCL20, CCND2, CD24, CD47, CD58, CD81, CDC20, CDH17, CDK19, CDKN1B, CEACAM1, CEACAM5, CES2, CFDP1, CFH, CHI3L1, CHN1, CHRDL1,
CKS2, CLCA1, CLDN1, CLDN3, CLEC11A, CLIC4, CMAHP, COL14A1, COL18A1, COL4A5, COL5A2, CORO1A, COX7C, CPB1, CPNE3, CPS1, CRIM1, CRIP1, CRISP3, CRYAB, CSTA, CX3CL1, CXCL10, CXCL11, CXCL13,
CXCL9, CYP1B1, CYP4B1, CYTH1, DCLK1, DHFR, DHRS1, DMD, DNTTIP2, DOCK10, DOCK4, DPY19L4, DPYSL3, DSG3, EAPP, EDN1, EGF, EGR1, EIF5, EIF5A, EIF6, ELK3, ELP1, EPHA3, EPHX1,
ERAP2, ERLIN2, ESR1, ETFB, F13A1, FABP7, FAS, FBN2, FCER1A, FCGBP, FERMT2, FEZ2, FGF13, FGF9, FGFR3, FGL2, FLG, FLNA, FOSL1, FTH1, FXYD2, FXYD5, G0S2, GALNT14, GATM,
GBP1, GC, GCC2, GDF15, GLIPR1, GM2A, GNA11, GNAI1, GNAI2, GNG10, GNLY, GOLGA7, GPA33, GPC4, GPX2, GRN, GSTZ1, GTF3A, H1-2, H2AX, H2BC12, H2BC12L, H2BC4, H2BC5, H2BC6,
H2BC7, H2BC9, H4C3, HAPLN1, HARS2, HBB, HCP5, HERPUD1, HGSNAT, HLA-DQA1, HLA-G, HMGB3, HMGCS1, HMMR, HOMER2, HOXA5, HOXB2, HPGD, HSDL2, HSPA9, HTRA1, ICAM1, ID1, ID2, ID3,
IGFBP3, IGFBP5, IL32, ILK, ITPR2, JMJD6, JPT1, KANK1, KAT6A, KCMF1, KCNAB1, KCNJ2, KCNMA1, KIF2C, KL, KLF11, KLF4, KLF6, KRT14, KRT17, KRT7, KRT81, L1CAM, LAMC2, LAMP2,
LAPTM4B, LDLR, LEPROTL1, LMO4, LTA4H, LTF, LXN, LYPLA1, MAGED1, MAMLD1, MAP4K4, MAPKAPK2, MAPKAPK5, MARCKSL1, MATN2, MBNL1, MCL1, METRN, MFAP2, MICALL1, MLF1, MLLT11, MMP11, MOK, MSMB,
MSRB2, MTCL1, MTUS1, MUC2, MYCBP2, MYH11, MYL6B, MYO6, NAT1, NAV3, NBL1, NCKAP1L, NDRG4, NDUFA2, NDUFS7, NEBL, NEDD4L, NEK9, NFASC, NFE2L3, NFKBIA, NIBAN1, NMI, NOP2, NQO1,
NRG1, NTS, NUDT9, OSMR, PAN2, PAPSS2, PAWR, PCDH17, PCK1, PCLAF, PCOLCE2, PCYOX1L, PDGFC, PDIA3, PDK4, PDLIM5, PDZK1IP1, PEG3, PERP, PFKM, PHACTR2, PHYH, PICALM, PLAGL1, PLAT,
PLBD1, PLD3, PLEKHB1, PLIN2, PLS1, PLXNA2, PNMA8A, PODXL, POGK, POLR2I, POSTN, PPIC, PPM1D, PRAF2, PRDX2, PRKCA, PRKCQ, PRKDC, PROM1, PRTN3, PSD3, PSMB8, PSMB9, PSMD2, PTGES,
PTP4A1, PTP4A2, PTPN11, PTTG1, PYCR1, RAB13, RAB2A, RAB40B, RAD51C, RALGDS, RARRES1, RBMS1, RIDA, RPL10, RPL31, RPS21, RPS27L, RPS6KA5, RRP12, RTN1, RTN2, RTN3, RUNX1, RYBP, S100A2,
S100A8, S100A9, SALL2, SAT1, SC5D, SCG5, SCGB1D2, SCGB2A1, SCNN1A, SDC4, SDS, SEMA3C, SEPTIN6, SERPINF1, SERPING1, SERTAD2, SFN, SFRP4, SIRT3, SKP1, SLC25A20, SLC5A6, SLC6A8, SLC7A1, SMARCA2,
SMYD2, SNAP25, SOAT1, SOD2, SORBS1, SORBS2, SORBS3, SORL1, SOX9, SPDEF, SPINK4, SPOCK1, SPON1, SPON2, SPR, SPRR3, SPTSSA, SQSTM1, SRSF7, STAP1, STC1, STEAP3, STK26, SULT1A1, SYBU,
TACSTD2, TAGLN2, TALDO1, TAP1, TCF7L2, TENT5A, TFF3, TFPI2, TGFA, TGFB1I1, TGFB2, TIMP3, TM4SF1, TMF1, TNFAIP2, TNFAIP3, TNFRSF11B, TNNT1, TNS1, TOP2A, TOR1AIP1, TPM4, TPPP3, TPSAB1, TPSB2,
TRAF3IP3, TRAPPC3, TRIB2, TSC22D3, TSKU, TSPAN3, TSPAN8, TTC3, TXNIP, TXNRD1, TYRP1, UBE2A, UMOD, VAT1, VCAN, VDR, VGLL1, WFDC2, WWTR1, XIST, XYLT1, ZEB2, ZNF721, ZW10
